Organism: Homo sapiens
Source: Enrichr library LINCS L1000 Chem Pert
Set type: genes differentially expressed after treatment with a drug or compound
Resource: https://clue.io/

Up-regulated or higher (94):
ZWILCH, ANKRD12, MYL9, ZNF586, IFI44L, AK2, HSP90B1, CTBP1, FAM234B, PRKX, ADAR, COPZ2, MIF, ACOX1, ENPP1, LILRB3, EP300, STAMBP, ACTB, CD163, RRP1B, IGHM, SLC29A1, C6orf47, CAPRIN1,
ZXDB, ODR4, APMAP, RFC5, LOC145678, HSPH1, POU5F1P4, HLA-DRA, NTRK2, NEU2, TMEM230, CFH, AP1S1, ATP2A3, MELK, CCND2, DICER1, ARID1A, PIN1P1, NREP, AP1S2, NPY, NSMAF, BAZ2A, YKT6,
CEND1, ITPR3, STUM, DDX28, PHGDH, ABCA5, CDC14B, ATP13A1, ATXN10, APOA1, PMEPA1, PTK2B, LAP3, BNC2, NUCB2, A4GALT, GYG2, MARS1, FABP5, CES3, KRT34, PPP2R5D, RETREG2, COL11A2, PTPRJ,
CLEC16A, BSPRY, KLHL21, AKR1C1, ZXDC, ARSL, DDX10, OXA1L, NPAS1, CASKIN2, CLN5, ZWINT, ITGB5, CD81, C1orf116, GNAQ, LLPH, CLN3, PPIG

Down-regulated or lower (64):
ADCY2, ADIPOR2, ALDH3A2, ANAPC5, APBB2, APOOL, AREG, ASB9, ASMT, ASRGL1, ATP2B1, BAG4, BLMH, BRD4, C11orf71, CAT, CCL11, CDH6, CENPS, CHRNG, COX7A2L, CPNE6, DECR2, DGAT1, DKK4,
DYNC1I1, ELAVL1, EMILIN2, EPB41L2, EXOSC4, EYA2, FAM120A, FAM149B1, FAM50A, FBLN1, FICD, GFPT1, GNG5, GNPAT, GOSR2, GULP1, HEMK1, HESX1, HIPK3, HTR3A, IMPDH1, ITSN2, LPCAT4, MOG, MVB12B,
NHLRC2, NRAS, OR10J1, PLPP3, PTMA, PTPRF, RAP2C, SMNDC1, TAX1BP1, TCEA2, TRMT13, TRPV6, XBP1, ZBTB3

Gene set: CPC006 PL21 6H-chaetocin-0.08
